ZDHHC20
Homo sapiens, CM4AI KOLF21J CRISPRi Gene Perturbation Atlas, Harmonizome

Up-regulated genes (277):
ABCG2, ACTL10, ADIPOR2, ADORA3, AFG3L2, ANGPTL8, ANKRD30A, APBB1IP, APOM, ARHGEF18, ARMS2, ARR3, B4GALT4, BEST3, BIN2, BPIFC, C10orf67, C18orf63, C3orf22, C8orf90, CACNA1S, CARD16, CARD6, CCDC197, CCDC74B,
CCDC9B, CCN6, CCNY, CD19, CD300LG, CHRM1, CHST7, CLDN9, CLEC19A, CLEC2L, CLIC1, CLRN1, CLXN, CNTF, COL5A1, COLEC10, CPOX, CPQ, CSDC2, CSNK1A1L, CSTA, CXCL16, CYP8B1, CYSLTR1, DAPL1,
DCT, DDC, DES, DGCR2, DIPK1C, DIRAS3, DLX5, DNASE2B, DQX1, DSG1, EIF3G, ENPP5, ERV3-1, ERVK3-1, ESAM, ESYT2, EVI2A, FGFR2, FGL2, FHDC1, FKRP, FNDC9, FOXC2, FOXR1, FRG2C,
G6PC1, GABARAP, GABRD, GAGE10, GALNT5, GCNT4, GDF7, GEMIN2, GJA3, GLT6D1, GNG5B, GOLGA6D, GOLGA8M, GOLGA8O, GPR21, GPR52, GRIA2, GRXCR1, GRXCR2, H1-6, H3C8, H4C12, HCLS1, HDAC1, HDIP1,
HK3, HNRNPLL, HPGD, HSD3B2, HSPA1A, IDI2, IFITM10, IGFL2, IL17REL, IL23R, IL33, IL6, INTS11, IRX5, ITGAD, KAZALD1, KBTBD4, KCNK18, KCNK3, KCNV1, KDR, KIRREL1, KLK15, KLK3, KMO,
KRT26, LGALS12, LGALS4, LGALSL, LMOD2, LPO, LRIT2, LRRC72, LY6S, MAB21L3, MAMSTR, MECP2, MINAR2, MLIP, MMP20, MPST, MRLN, MROH2B, MRPL18, MS4A2, MT1A, MTPN, MUC13, MYO1G, MYO7B,
MYOM2, MYPN, NAA10, NKX6-2, NME8, NPR1, OR1D2, OR2A1, OR52A5, OR52P1, PABPC4L, PADI1, PADI6, PCDH8, PERM1, PEX1, PGBDF, PHB2, PI4KA, PLA2G4D, PLD4, PLEKHF2, POLH, POTEI, POU4F1,
PPM1G, PPP1CA, PROKR2, PRR18, PRR35, PRSS54, PSMD12, PSORS1C1, PTGER2, PTK6, PTPN12, PTPN22, RAB1B, RANGAP1, RAPSN, RASL10B, RFX6, RGCC, RGS8, RHAG, RIPPLY2, RNASE6, RNF138, RNF183, ROPN1L,
RSPH10B2, RTN4RL1, SAMD11, SCN1A, SCNN1G, SEC13, SELP, SFT2D2, SGCG, SH3KBP1, SIX3, SKIDA1, SLC13A2, SLC15A2, SLC25A35, SLC26A8, SLC30A2, SLC35H1, SLC38A11, SLC5A1, SLC7A13, SMIM5, SMPD1, SNRNP35, SNX14,
SORBS3, SOST, SOSTDC1, SOX18, SPATA22, SPATA45, SPEGNB, SPRR1B, SPRR2F, SRRD, SSX3, STAM, STMN4, SYTL4, TAS2R50, TASOR, TBC1D3I, TCAF2, TEKT1, TFE3, THTPA, TIPE2, TJP2, TKTL1, TLR5,
TLR6, TMEM67, TPRX1, TRAT1, TRIM55, TRMT6, TRPM1, TRPM8, TTC22, UBR1, UBXN8, UCP1, UGT2A1, UTS2, VPS52, WDR97, WHAMM, WNT10B, WNT16, ZFPL1, ZNF212, ZNF560, ZNF575, ZNF662, ZNF726,
ZNF883, ZNF892
